AP5B1
Homo sapiens, Harmonizome dataset LINCS L1000 CMAP CRISPR Knockout Consensus Signatures

adaptor-related protein complex 5, beta 1 subunit.  (NCBI Entrez Gene Database, 91056)

Link: https://ncbi.nlm.nih.gov/gene/91056
Set type: gene perturbation
Association: gene-gene associations by differential expression of gene A following perturbation of gene B
Measurement: gene expression by L1000 assay

Increased expression (249):
DNAJA3, GNAS, PRDX2, BCHE, A2M, TNFSF10, TIMP3, AQP3, SELENOP, CHN1, CLU, ZNF395, GPM6B, FRZB, TMSB15A, S100A9, CYP4B1, ID1, AQP1, SELENBP1, CP, CDC20, COL3A1, LAPTM4B, CXCL14,
PCOLCE, MXI1, OLFM1, TSPAN7, RPS4Y1, ID2, SLC6A8, KLRB1, PTPRZ1, CCNF, KRT5, S100A8, MAGEA3, LAMP3, GIMAP4, SOX11, GANAB, RNASEH2A, GPM6A, SEMA4C, REEP1, ST6GAL1, GIMAP6, KCNS3, DNASE1L3,
RNASE1, EMP2, XCL1, IDO1, C1orf115, RXRA, PPL, TMEM45A, NDRG3, HDAC6, EPHX1, DPYD, SNX10, MRTFB, PER3, HLTF, COLEC12, CEACAM6, C4BPA, SLC2A4RG, NRN1, HEY1, NIPSNAP1, DAXX, SLC38A4,
SLC25A15, TGFBR3, WNT5A, LMO2, SERPINI1, NELL2, F8, ADIRF, KRT1, HPGD, CLCN3, SPARC, ZFP36L1, NPRL2, KIF20A, COG7, ANXA6, GGH, SLPI, RPN2, C1QB, CRELD2, CD99, HBD, LUM,
BDH1, CX3CR1, SERPINF1, SLC37A4, DAG1, GSTA4, TMEM204, GPR171, CHKB, SALL2, TUBB2A, AMZ2, RPA3, GZMA, CCNA2, CYP2A6, NR2F1, APOL1, SLC39A6, PSRC1, B3GNT1, EGFL6, GPR65, NGRN, ENO2,
EPAS1, SMARCA1, CLC, LAGE3, NETO2, ITM2A, ADO, CPVL, PRF1, MTHFD1, TSPAN3, ENTPD1, SLCO2B1, NME4, SAMSN1, NDRG2, PIP4K2B, ARG1, ANKMY2, CNPY3, VKORC1, PCSK6, GIMAP5, CXCL10, ANOS1,
CCR5, CSRP3, PFN2, IMPDH2, PRSS21, PBX1, AKR1B1, GRB7, RNF187, PDGFC, NELFCD, FCGR3B, SPARCL1, TFR2, ACKR3, SLC2A10, HCP5, RUNX3, PJA2, IFI44L, PGM1, EIF2AK2, FKBP1B, PIK3C2B, GATA2,
FOXA1, HMG20B, KAZN, TFPI, LY6E, HOXB2, COMT, RGL1, PRAME, ADGRF5, LEPROTL1, NES, CPE, NQO2, DYNLT1, RDX, FAM234B, TDO2, MTMR4, FEZ1, CDC7, DLEU1, NTS, BCL11B, CBX1,
PLEKHB1, ANKS1A, ICAM3, NID1, CCL4, IL2RB, EIF1AY, C1QA, RNF130, LRIG1, HPF1, ERGIC3, TSPAN13, CBR3, JCHAIN, ADRA2A, ALDOC, HILPDA, AKR7A2, MEA1, IGFBP2, BPHL, SHROOM2, BUD23, DEFB1,
COL4A5, GNMT, CYP2B6, GNE, ABCB6, PLVAP, CBS, SKP1, GNA15, GZMB, MSX1, MRPL24, OLFML2A, PPP1R3C, LIG1, PMEL, ERBB3, KLRK1, APOL2, HINT1, FGFR2, HDAC3, ALOX15, NPY1R

Decreased expression (249):
LYN, HSPA1A, MAP7, TFF1, INHBA, EIF5A, SFRP4, KRT7, SPOCK1, HSPH1, REG1A, GUCY2C, ISG20, THBS4, AOC1, AGR2, ALDH1A1, FNDC3B, CXCL8, CCN2, LGALS4, COMP, BMP2, CHP1, AMDHD2,
EPCAM, NRCAM, QPCT, DEPTOR, CTSZ, TSPYL5, HSPB1, MCM2, C3orf52, ACSL1, KLF6, SPINT2, PLOD2, MICAL2, PLA2G2A, XIC, CEMIP, TIPARP, EGR1, CALB1, TGFA, YBX3, MYO6, GATA6, PHLDA2,
LXN, S100P, GAB2, NEAT1, GADD45A, INPP4B, CILP, DHRS2, AMIGO2, PPP1R15A, CYP1B1, INSR, H2BC12, SLC38A1, GCNT3, TPD52L1, CUX1, EIF2S3, SULT1C2, POU2AF1, AREG, SIK1, PERP, POLR2D, CTSE,
TEX10, CYBA, SWAP70, PIK3C3, ALDH2, ARGLU1, MYB, EPS8L2, DSP, ANXA1, KLK10, KLHL24, H2AC6, GPRC5A, ADM, MBOAT7, FOSB, PHYH, MMP1, CXCL5, UPP1, TM4SF20, KRT18, RHOB, CDKN1A,
RRAGD, ATF3, MYO1E, GALNT3, FHL2, OLFM4, HLA-DQA1, IRS2, NPC2, IFRD1, SMURF2, TUFT1, MTCL1, JUNB, PTPRE, ZFC3H1, LIPG, PRSS3, REG3A, DUSP1, MLXIP, CDC42EP3, NT5E, RFTN1, NT5C2,
PLAAT3, BTG1, SLC12A2, FILIP1L, DRAM1, ACAA1, TFF2, EFNB2, ZMYM2, DNAJB2, MMP7, BTF3P11, PFKFB3, FADS3, MFAP5, KRT8, TIGAR, GLS, GRAMD1B, PEG3, KLF2, BMP4, VAMP8, TPM2, RRAGC,
DACT1, THBS1, RTCA, TSPAN8, RAB3B, ANKRD1, PMAIP1, CD55, CRYAB, ENC1, F2RL1, TFF3, NADSYN1, ABHD2, FOSL2, KCNJ16, FTH1, SERPINB1, CKS2, PNISR, HSPA6, PDZK1, VGLL4, CHGB, AACS,
RBM47, CDV3, AKR1B10, SLC5A6, PTBP3, RUBCNL, IRS1, FXR1, MYBPC1, ARL14, SAT1, MED13, ICA1, SORBS2, TM4SF1, MAP3K5, ARHGAP26, SPAG1, GPX3, TCL1A, G0S2, SH3TC1, RBPMS, LCN2, GRB14,
GADD45B, COL10A1, POLR1D, TESC, PCSK5, CCN3, CHFR, TG, RRP12, MGAM, HOXC6, E2F2, PHACTR2, B4GALT6, CD37, TRPM4, ARL8B, BSPRY, CXCL3, SFRP1, CDH17, DES, IPO13, CAPN6, ALDOB,
BMAL1, RIPK2, DUSP5, AOPEP, HBEGF, PARP12, RELB, PLEKHM1, MGLL, CHIC2, TIMM9, PYCARD, SQSTM1, DNAJC6, RAB11FIP1, ETS1, AKAP12, CIAO3, CYB5R2, CXCL1, NOL8, PTEN, FOXE1, TNFRSF12A
